Organism: Homo sapiens
Source: Harmonizome dataset LINCS L1000 CMAP Signatures of Differentially Expressed Genes for Small Molecules
Set type: small molecule perturbation
Association: gene-small molecule associations by differential expression of gene following small molecule perturbation
Measurement: gene expression by L1000 assay

Increased expression (25):
GIMAP4, TPSB2, KDM5D, ARMCX6, LGR5, SNX11, ADO, ASNS, CSF2RB, VTCN1, VAV3, MAP2K3, TPSAB1, DEPP1, HMG20B, SFTPB, TSPAN7, SMYD3, TNFSF10, KRT14, HMGCS1, MAFF, CPM, RBPMS, EIF1AY

Decreased expression (37):
- CDV3 (CDV3 homolog)
- CCK (cholecystokinin)
- PCSK1 (proprotein convertase subtilisin/kexin type 1)
- P2RX5 (purinergic receptor P2X 5)
- TGFBR2 (transforming growth factor beta receptor 2)
- THBS1 (thrombospondin 1)
- VCAN (versican)
- EIF2S3 (eukaryotic translation initiation factor 2 subunit gamma)
- EIF5A (eukaryotic translation initiation factor 5A)
- RGCC (regulator of cell cycle)
- CXCL12 (C-X-C motif chemokine ligand 12)
- TCL1A (TCL1 family AKT coactivator A)
- BCL6 (BCL6 transcription repressor)
- RNF167 (ring finger protein 167)
- PAWR (pro-apoptotic WT1 regulator)
- PAX5 (paired box 5)
- GATM (glycine amidinotransferase)
- ARHGDIA (Rho GDP dissociation inhibitor alpha)
- SRSF6 (serine and arginine rich splicing factor 6)
- CLIC4 (CLIC family member 4)
- PTGER2 (prostaglandin E receptor 2)
- F3 (coagulation factor III, tissue factor)
- STX1A (syntaxin 1A)
- NEBL (nebulette)
- PTPRO (protein tyrosine phosphatase receptor type O)
- EREG (epiregulin)
- SCD (stearoyl-CoA desaturase)
- RHOBTB3 (Rho related BTB domain containing 3)
- S100P (S100 calcium binding protein P)
- IFRD2 (interferon related developmental regulator 2)
- AZGP1 (alpha-2-glycoprotein 1, zinc-binding)
- MAP7 (microtubule associated protein 7)
- CD24 (CD24 molecule)
- AOX1 (aldehyde oxidase 1)
- KRT8 (keratin 8)
- TFPI2 (tissue factor pathway inhibitor 2)
- CA2 (carbonic anhydrase 2)

Set: BRD-K04414442_-666_HEPG2_6.0_h_10.0_um
